Organism: Homo sapiens
Source: Harmonizome dataset Tahoe Therapeutics Tahoe 100M Perturbation Atlas
Set type: drug perturbation
Association: gene-drug perturbation associations by differential expression of gene following drug perturbation
Measurement: gene expression by RNA-seq

Increased expression (100):
- HSP90AA1 (heat shock protein 90 alpha family class A member 1)
- BIRC3 (baculoviral IAP repeat containing 3)
- TOP2A (DNA topoisomerase II alpha)
- HSP90AB1 (heat shock protein 90 alpha family class B member 1)
- NAMPT (nicotinamide phosphoribosyltransferase)
- TPX2 (TPX2 microtubule nucleation factor)
- NUP58 (nucleoporin 58)
- INTS6 (integrator complex subunit 6)
- ADIPOR2 (adiponectin receptor 2)
- HNRNPU (heterogeneous nuclear ribonucleoprotein U)
- MIS18BP1 (MIS18 binding protein 1)
- HSP90B1 (heat shock protein 90 beta family member 1)
- ANXA1 (annexin A1)
- SET (SET nuclear proto-oncogene)
- ZSWIM6 (zinc finger SWIM-type containing 6)
- NPM1 (nucleophosmin 1)
- ANLN (anillin, actin binding protein)
- NR4A3 (nuclear receptor subfamily 4 group A member 3)
- HELZ (helicase with zinc finger)
- HNRNPC (heterogeneous nuclear ribonucleoprotein C)
- CKAP5 (cytoskeleton associated protein 5)
- CENPF (centromere protein F)
- FXR1 (FMR1 autosomal homolog 1)
- QKI (QKI, KH domain containing RNA binding)
- ABL2 (ABL proto-oncogene 2, non-receptor tyrosine kinase)
- HIVEP2 (HIVEP zinc finger 2)
- KIF5B (kinesin family member 5B)
- OXSR1 (oxidative stress responsive kinase 1)
- HNRNPA2B1 (heterogeneous nuclear ribonucleoprotein A2/B1)
- ECT2 (epithelial cell transforming 2)
- WAC (WW domain containing adaptor with coiled-coil)
- CPAP (centrosome assembly and centriole elongation protein)
- TBL1XR1 (TBL1X/Y related 1)
- YWHAZ (tyrosine 3-monooxygenase/tryptophan 5-monooxygenase activation protein zeta)
- PPP6R3 (protein phosphatase 6 regulatory subunit 3)
- CENPE (centromere protein E)
- CRIM1 (cysteine rich transmembrane BMP regulator 1)
- YTHDF3 (YTH N6-methyladenosine RNA binding protein F3)
- TRA2A (transformer 2 alpha homolog)
- CHD1 (chromodomain helicase DNA binding protein 1)
- PJA2 (praja ring finger ubiquitin ligase 2)
- FOS (Fos proto-oncogene, AP-1 transcription factor subunit)
- HIPK3 (homeodomain interacting protein kinase 3)
- SMC4 (structural maintenance of chromosomes 4)
- IFRD1 (interferon related developmental regulator 1)
- ITCH (itchy E3 ubiquitin protein ligase)
- SMAD3 (SMAD family member 3)
- PRKDC (protein kinase, DNA-activated, catalytic subunit)
- SYNE2 (spectrin repeat containing nuclear envelope protein 2)
- CDC73 (cell division cycle 73)
- ASPM (assembly factor for spindle microtubules)
- CTNNB1 (catenin beta 1)
- TXNRD1 (thioredoxin reductase 1)
- HSPH1 (heat shock protein family H (Hsp110) member 1)
- RNASE3 (ribonuclease A family member 3)
- LOC102724023 (glutamine amidotransferase class 1 domain containing 3B)
- YBX1 (Y-box binding protein 1)
- NAP1L4 (nucleosome assembly protein 1 like 4)
- HMMR (hyaluronan mediated motility receptor)
- PABPC1 (poly(A) binding protein cytoplasmic 1)
- ZNF292 (zinc finger protein 292)
- XPO1 (exportin 1)
- UBQLN1 (ubiquilin 1)
- AHR (aryl hydrocarbon receptor)
- ANKRD28 (ankyrin repeat domain 28)
- SPTBN1 (spectrin beta, non-erythrocytic 1)
- POLR2A (RNA polymerase II subunit A)
- PSMD14 (proteasome 26S subunit, non-ATPase 14)
- SGO2 (shugoshin 2)
- JMJD1C (jumonji domain containing 1C)
- GFPT1 (glutamine--fructose-6-phosphate transaminase 1)
- HMGB2 (high mobility group box 2)
- AKT3 (AKT serine/threonine kinase 3)
- SLF1 (SMC5/6 complex localization factor 1)
- NUFIP2 (nuclear FMR1 interacting protein 2)
- TLK2 (tousled like kinase 2)
- SUPT16H (SPT16 homolog, facilitates chromatin remodeling subunit)
- RAB3GAP1 (RAB3 GTPase activating protein catalytic subunit 1)
- PPP2R5C (protein phosphatase 2 regulatory subunit B'gamma)
- AURKA (aurora kinase A)
- IRAK2 (interleukin 1 receptor associated kinase 2)
- GAS2L3 (growth arrest specific 2 like 3)
- YTHDC1 (YTH N6-methyladenosine RNA binding protein C1)
- ANKRD17 (ankyrin repeat domain 17)
- RSRC2 (arginine and serine rich coiled-coil 2)
- USP12 (ubiquitin specific peptidase 12)
- HSPA8 (heat shock protein family A (Hsp70) member 8)
- TIPARP (TCDD inducible poly(ADP-ribose) polymerase)
- CPNE1 (copine 1)
- RANBP2 (RAN binding protein 2)
- COPB1 (coat protein complex I subunit beta 1)
- PCBP2 (poly(rC) binding protein 2)
- FUBP1 (far upstream element binding protein 1)
- AZIN1 (antizyme inhibitor 1)
- RALGAPB (Ral GTPase activating protein non-catalytic subunit beta)
- TFRC (transferrin receptor)
- NIN (ninein)
- SPTAN1 (spectrin alpha, non-erythrocytic 1)
- UBR5 (ubiquitin protein ligase E3 component n-recognin 5)
- TFG (trafficking from ER to golgi regulator)

Decreased expression (100):
- TPT1 (tumor protein, translationally-controlled 1)
- VIM (vimentin)
- TMSB10 (thymosin beta 10)
- FNDC3B (fibronectin type III domain containing 3B)
- PTMA (prothymosin alpha)
- CD44 (CD44 molecule (IN blood group))
- TM4SF1 (transmembrane 4 L six family member 1)
- GAPDH (glyceraldehyde-3-phosphate dehydrogenase)
- ANGPTL4 (angiopoietin like 4)
- IGF2 (insulin like growth factor 2)
- BASP1 (brain abundant membrane attached signal protein 1)
- FLNB (filamin B)
- IGFBP3 (insulin like growth factor binding protein 3)
- NDRG1 (N-myc downstream regulated 1)
- OSMR (oncostatin M receptor)
- KCNMA1 (potassium calcium-activated channel subfamily M alpha 1)
- MT2A (metallothionein 2A)
- AKAP12 (A-kinase anchoring protein 12)
- SLC38A2 (solute carrier family 38 member 2)
- ZMYND8 (zinc finger MYND-type containing 8)
- PRSS23 (serine protease 23)
- TANC2 (tetratricopeptide repeat, ankyrin repeat and coiled-coil containing 2)
- SMYD3 (SET and MYND domain containing 3)
- MTHFD1L (methylenetetrahydrofolate dehydrogenase (NADP+ dependent) 1 like)
- HMGA2 (high mobility group AT-hook 2)
- SLC25A37 (solute carrier family 25 member 37)
- PHLDB2 (pleckstrin homology like domain family B member 2)
- SH3KBP1 (SH3 domain containing kinase binding protein 1)
- ZBTB20 (zinc finger and BTB domain containing 20)
- PTK2 (protein tyrosine kinase 2)
- PLOD2 (procollagen-lysine,2-oxoglutarate 5-dioxygenase 2)
- RPL35A (ribosomal protein L35a)
- ATXN1 (ataxin 1)
- SERPINE2 (serpin family E member 2)
- RPLP1 (ribosomal protein lateral stalk subunit P1)
- SERPINE1 (serpin family E member 1)
- MYO9B (myosin IXB)
- UACA (uveal autoantigen with coiled-coil domains and ankyrin repeats)
- SDC4 (syndecan 4)
- GPC6 (glypican 6)
- BMPR2 (bone morphogenetic protein receptor type 2)
- S100A9 (S100 calcium binding protein A9)
- NT5E (5'-nucleotidase ecto)
- SEMA3A (semaphorin 3A)
- DSCAM (DS cell adhesion molecule)
- RPL26 (ribosomal protein L26)
- H3-3B (H3.3 histone B)
- FMN1 (formin 1)
- PTPRF (protein tyrosine phosphatase receptor type F)
- LRRFIP1 (LRR binding FLII interacting protein 1)
- NPAS2 (neuronal PAS domain protein 2)
- TIMP1 (TIMP metallopeptidase inhibitor 1)
- DNER (delta/notch like EGF repeat containing)
- B2M (beta-2-microglobulin)
- STXBP1 (syntaxin binding protein 1)
- EGFR (epidermal growth factor receptor)
- NALCN (sodium leak channel, non-selective)
- CDKAL1 (CDKAL1 threonylcarbamoyladenosine tRNA methylthiotransferase)
- CCDC91 (coiled-coil domain containing 91)
- AGAP1 (ArfGAP with GTPase domain, ankyrin repeat and PH domain 1)
- UGCG (UDP-glucose ceramide glucosyltransferase)
- ENO2 (enolase 2)
- RPS3 (ribosomal protein S3)
- RBM25 (RNA binding motif protein 25)
- ACTG1 (actin gamma 1)
- NF1 (neurofibromin 1)
- ASPH (aspartate beta-hydroxylase)
- PITPNC1 (phosphatidylinositol transfer protein cytoplasmic 1)
- HLA-B (major histocompatibility complex, class I, B)
- LDHA (lactate dehydrogenase A)
- AKAP13 (A-kinase anchoring protein 13)
- ERC2 (ELKS/RAB6-interacting/CAST family member 2)
- NR3C1 (nuclear receptor subfamily 3 group C member 1)
- ITGA2 (integrin subunit alpha 2)
- CALM1 (calmodulin 1)
- SEPTIN9 (septin 9)
- FTH1 (ferritin heavy chain 1)
- PFN1 (profilin 1)
- IER3 (immediate early response 3)
- IGF2BP3 (insulin like growth factor 2 mRNA binding protein 3)
- PAFAH1B1 (platelet activating factor acetylhydrolase 1b regulatory subunit 1)
- RPL37A (ribosomal protein L37a)
- ESYT2 (extended synaptotagmin 2)
- ERO1A (endoplasmic reticulum oxidoreductase 1 alpha)
- RPL12 (ribosomal protein L12)
- CFDP1 (chromatin remodeling protein CFDP1)
- MT1X (metallothionein 1X)
- IFIH1 (interferon induced with helicase C domain 1)
- MCL1 (MCL1 apoptosis regulator, BCL2 family member)
- PNISR (PNN interacting serine and arginine rich protein)
- DENND5B (DENN domain containing 5B)
- IGFBP4 (insulin like growth factor binding protein 4)
- RPS27A (ribosomal protein S27a)
- CELF1 (CUGBP Elav-like family member 1)
- NPC1 (NPC intracellular cholesterol transporter 1)
- ZC3HAV1 (zinc finger CCCH-type containing, antiviral 1)
- UQCRB (ubiquinol-cytochrome c reductase binding protein)
- MAP3K2 (mitogen-activated protein kinase kinase kinase 2)
- HLA-A (major histocompatibility complex, class I, A)
- PICALM (phosphatidylinositol binding clathrin assembly protein)

Gene list: Busulfan_SW 1271
Busulfan perturbation in SW 1271 cell line (Tahoe Therapeutics)
